Organism: Homo sapiens
Source: Harmonizome dataset CMAP Signatures of Differentially Expressed Genes for Small Molecules
Set type: small molecule perturbation
Association: gene-small molecule associations by differential expression of gene following small molecule perturbation
Measurement: gene expression by microarray

Increased expression (97):
- ABCD4 (ATP binding cassette subfamily D member 4)
- ALOX5 (arachidonate 5-lipoxygenase)
- APBB2 (amyloid beta precursor protein binding family B member 2)
- APOE (apolipoprotein E)
- ARL15 (ARF like GTPase 15)
- ATN1 (atrophin 1)
- ATP8A1 (ATPase phospholipid transporting 8A1)
- BTRC (beta-transducin repeat containing E3 ubiquitin protein ligase)
- C1S (complement C1s)
- CASP4 (caspase 4)
- CCDC121 (coiled-coil domain containing 121)
- CD72 (CD72 molecule)
- CDY1 (chromodomain Y-linked 1)
- CEP295 (centrosomal protein 295)
- CHMP6 (charged multivesicular body protein 6)
- CHN2 (chimerin 2)
- CHRNA3 (cholinergic receptor nicotinic alpha 3 subunit)
- CHRNA9 (cholinergic receptor nicotinic alpha 9 subunit)
- CLCN4 (Cl-/H+ antiporter 4)
- CLCN7 (Cl-/H+ antiporter 7)
- CREBZF (CREB/ATF bZIP transcription factor)
- CXCR4 (C-X-C motif chemokine receptor 4)
- CYP4F12 (cytochrome P450 family 4 subfamily F member 12)
- DCX (doublecortin)
- DDX4 (DEAD-box helicase 4)
- DGCR8 (DGCR8 microprocessor complex subunit)
- DIAPH2-AS1 (DIAPH2 antisense RNA 1)
- DOC2A (double C2 domain alpha)
- DOCK6 (dedicator of cytokinesis 6)
- DZIP1 (DAZ interacting zinc finger protein 1)
- E2F4 (E2F transcription factor 4)
- EDIL3 (EGF like and discoidin domains 3)
- ETV1 (ETS variant transcription factor 1)
- EXPH5 (exophilin 5)
- FBXO24 (F-box protein 24)
- FN1 (fibronectin 1)
- FZR1 (fizzy and cell division cycle 20 related 1)
- GFI1 (growth factor independent 1 transcriptional repressor)
- GJA4 (gap junction protein alpha 4)
- GNAO1 (G protein subunit alpha o1)
- GRIA3 (glutamate ionotropic receptor AMPA type subunit 3)
- GSTA1 (glutathione S-transferase alpha 1)
- GZMK (granzyme K)
- HAUS5 (HAUS augmin like complex subunit 5)
- HESX1 (HESX homeobox 1)
- HLA-DPA1 (major histocompatibility complex, class II, DP alpha 1)
- HOXC11 (homeobox C11)
- HPS1 (HPS1 biogenesis of lysosomal organelles complex 3 subunit 1)
- IQCK (IQ motif containing K)
- KITLG (KIT ligand)
- KMT2A (lysine methyltransferase 2A)
- MAP3K1 (mitogen-activated protein kinase kinase kinase 1)
- MAPK8 (mitogen-activated protein kinase 8)
- MDM4 (MDM4 regulator of p53)
- MICAL2 (microtubule associated monooxygenase, calponin and LIM domain containing 2)
- MINDY1 (MINDY lysine 48 deubiquitinase 1)
- MMP19 (matrix metallopeptidase 19)
- MRTFA (myocardin related transcription factor A)
- MTCP1 (mature T cell proliferation 1)
- NNT (nicotinamide nucleotide transhydrogenase)
- NPC1 (NPC intracellular cholesterol transporter 1)
- NPR1 (natriuretic peptide receptor 1)
- NPTX1 (neuronal pentraxin 1)
- NPVF (neuropeptide VF precursor)
- NR4A1 (nuclear receptor subfamily 4 group A member 1)
- ODF1 (outer dense fiber of sperm tails 1)
- PCDHA5 (protocadherin alpha 5)
- PDLIM7 (PDZ and LIM domain 7)
- PHF14 (PHD finger protein 14)
- PIP5K1A (phosphatidylinositol-4-phosphate 5-kinase type 1 alpha)
- PLEKHG3 (pleckstrin homology and RhoGEF domain containing G3)
- PTCH2 (patched 2)
- QTGAL (queuosine-tRNA galactosyltransferase)
- RETN (resistin)
- RIN3 (Ras and Rab interactor 3)
- RPGRIP1L (RPGRIP1 like)
- RPS4Y1 (ribosomal protein S4 Y-linked 1)
- SELENOP (selenoprotein P)
- SFTPB (surfactant protein B)
- SIT1 (signaling threshold regulating transmembrane adaptor 1)
- SKP2 (S-phase kinase associated protein 2)
- SLC2A11 (solute carrier family 2 member 11)
- SLC35D1 (solute carrier family 35 member D1)
- SP110 (SP110 nuclear body protein)
- SRSF7 (serine and arginine rich splicing factor 7)
- ST3GAL6 (ST3 beta-galactoside alpha-2,3-sialyltransferase 6)
- ST8SIA3 (ST8 alpha-N-acetyl-neuraminide alpha-2,8-sialyltransferase 3)
- STX7 (syntaxin 7)
- SWAP70 (switching B cell complex subunit SWAP70)
- TBC1D2 (TBC1 domain family member 2)
- TIMP4 (TIMP metallopeptidase inhibitor 4)
- TSPAN9 (tetraspanin 9)
- TUBA3C (tubulin alpha 3c)
- VNN2 (vanin 2)
- ZNF154 (zinc finger protein 154)
- ZNF500 (zinc finger protein 500)
- ZNF528 (zinc finger protein 528)

Decreased expression (94):
ANP32A-IT1 CAPN5 NSUN6 RGCC MYO1F ZNF552 NAG18 KRT9 SPSB1 P2RY6 LRP3 FURIN PLEKHG6 ARHGEF28 MMRN2 OLFML2A OSR2 ZNF253 SMPDL3B BACH2 TNFSF9 RAI2 HIVEP3 HOXC5 BSPRY
ERO1B CCDC198 H3C11 TESK1 C14orf93 FAM53B MNX1 PLCG2 LIME1 IFT140 ZCWPW1 MRPL41 LOC257152 AURKC KLF13 BTF3P12 STEEP1 IL36RN LRRK1 BAK1 NRTN PIGZ WNT10B ZNF215 ZNF37BP
KPTN PRSS53 ABCA7 IL1RAPL2 TIGD6 CEL PARM1 HOXA6 ANKRD36 CCDC186 BEX1 FRS3 BMP15 H2AC17 GRAMD1C IL11RA NAALAD2 SH3GLB2 WDR25 CYP2R1 CHRDL1 DFFB CASP5 SLC3A1 MRNIP
GAL3ST4 ZNF492 KCNN1 H2AC18 TESPA1 LIMS2 RHPN1-AS1 IL6 IFT70A SLC12A8 SCAI EN2 GEMIN8 CDH7 SNPH HERC3 XRCC3 LINS1 FBXW7

Gene list: mimosine-6703
